# CES1

Organism: Homo sapiens
Source: Harmonizome dataset LINCS L1000 CMAP CRISPR Knockout Consensus Signatures
Set type: gene perturbation
Association: gene-gene associations by differential expression of gene A following perturbation of gene B
Measurement: gene expression by L1000 assay

carboxylesterase 1. This gene encodes a member of the carboxylesterase large family. The family members are responsible for the hydrolysis or transesterification of various xenobiotics, such as cocaine and heroin, and endogenous substrates with ester, thioester, or amide bonds. They may participate in fatty acyl and cholesterol ester metabolism, and may play a role in the blood-brain barrier system. This enzyme is the major liver enzyme and functions in liver drug clearance. Mutations of this gene cause carboxylesterase 1 deficiency. Three transcript variants encoding three different isoforms have been found for this gene. [provided by RefSeq, Jun 2010] (NCBI Entrez Gene Database, 1066)

Increased expression (249):
CHAC1, ADO, GOLGA8A, GNAS, AKAP8, GOLGA8H, KRT19, MAGEA3, HOXC6, BTBD3, TENT5A, PRDX2, SPINK1, TCN1, ASS1, TXLNA, DDAH1, HNRNPA1, BMP2, TESC, CXCL14, KDM5D, EHD3, LGR4, TFPI2,
TCTA, DPY19L1, LGALS3BP, NELL2, NTRK2, MB, HMGN3, MTCL1, PLAAT3, RABEP2, LY6E, FLRT3, NLGN4X, COL14A1, FZD10, DCLK1, BRD2, DUSP4, CYBA, MKNK2, SORL1, USP22, EGR2, COL4A3, CALCA,
ITPR3, EIF1AY, CHGB, NID1, LAMB1, CEACAM5, PDE10A, CCN2, RBM26, NEFH, HNRNPA2B1, FBP1, FEZ1, ATP8A1, RET, SKIC2, HSD17B2, SLC20A1, CCNA2, MAGEA12, EPHA2, DYNLL1, MFAP3L, LY75, FA2H,
CPSF6, EPB41L3, NDNF, CALB1, ELAC2, PROM1, DDX3Y, TACSTD2, APLP2, PPP2R1B, LRP8, PTP4A2, CRISP3, NR2F6, ADGRL2, PCDH9, MOAP1, MET, RRBP1, LIPG, GUSB, KCNJ16, CCNL2, NFASC, PRKD2,
SRRT, GSPT2, BCOR, HYOU1, LAMP5, NFATC3, SRSF6, PNN, LOC283683, STS, BST2, SLC25A6, ANKRD11, ZNF45, KBTBD11, CSK, CTSE, KMT2A, HDAC6, ORC1, SNX1, ADGRG2, TAC1, DKK1, ARGLU1,
MTF2, SPATA20, SLTM, EHHADH, ATF4, BRD4, BGN, CACNA1D, VLDLR, USP9Y, SLCO4A1, CHKA, FBXO2, SEC16A, ID1, NEFM, DOCK9, FZD2, MSLN, LSM5, EEF1D, ITPRID2, HNRNPM, HDAC1, SPINT1,
CAPRIN2, SLC35D1, EEF1A2, UBE2S, TGFA, QSOX1, CNDP2, SMAD7, TPBG, STC2, HERC2, ADAMTS3, FAM13B, MID1, C3orf52, GPI, PPIB, MX1, EPRS1, LIMCH1, STK10, CACNA2D2, BDNF, MSANTD2, GARS1,
ARL4A, KRT7, RAB8A, LAMA5, TIMP1, SIDT2, UBE4A, GULP1, ANOS1, CYFIP2, JMJD1C, SLCO1B3, ADRM1, UCP2, NUP50, RPS4Y1, MICALL2, ANP32B, CTSA, PARP6, HAUS7, PDIA3, PLCB4, GATAD2A, LGR5,
ERBB2, RNPS1, SLCO3A1, NAV2, CBS, HNRNPR, PAX5, INHBE, DMTF1, ZBTB1, PPP1R16B, RBM6, AP3D1, ZNF83, CDV3, CDK5RAP3, TRIM28, SNRNP200, NKX2-1, ZMYND8, RSRP1, ASNS, RASA4, SLC6A14, ATP5F1E,
SEC61A1, NMNAT2, RGS5, CALCB, GSE1, MTR, FUT1, TIMM13, GABRE, CD40, PDHX, MAGEA11, SLC35E2B, OGT, NCOA6, PTCH1, SPAG5, RBCK1, MX2, RNF128, FXYD5, PCSK1, SCGB2A1, IRAK1

Decreased expression (249):
LTF, S100A8, RNF167, HSPB1, S100A9, CXCL10, TUBB2A, SPARCL1, DEPP1, RGCC, CD9, STEAP1, VSIG4, SOD2, GSTO1, GLUL, PSMD10, KRT5, RNASE1, PLA2G2A, HLA-DQA1, HMGCS1, AIF1, TMEM14B, S100A7,
CHI3L2, CAPG, SERPINB2, ALOX5AP, COMMD3, RRAGA, AK4, PFN2, DRC9, CD74, ATP6V1D, CD86, SLC15A2, CYB5A, H1-2, SPON1, LYRM4, ECI2, BPHL, SAT1, LST1, GJA1, HOPX, CYBB, CD59,
GUCY1B1, EIF5A, PCK1, MS4A4A, GIMAP5, RGS2, EVI2A, CD48, PI3, ZNF395, IGFBP2, SLC16A1, COG5, CAMK2N1, ATP2B4, CSTA, TNFAIP3, CLEC5A, SPTSSA, DSP, S100A2, MEIS1, CD2, SLC1A3, GUCY1A1,
ALOX5, CETN2, PNRC1, SAMSN1, FCER1G, TMEM14A, S100A14, GABARAPL2, SPRED2, NFKBIE, CRYL1, SAR1B, CD163, AREG, KIFAP3, LCN2, PDLIM3, TSPAN6, ADAMDEC1, LRRC17, FPR3, SH3BGR, MMP9, BTK, C1QTNF3,
IGFBP5, RNASE6, CLEC2B, COMMD10, SERPINB8, CRIPT, C3AR1, CP, GADD45G, ST6GAL1, FPR1, COLEC12, PLOD2, KYNU, HSBP1, MAPK1, SNX3, NDFIP1, CTSS, PERP, FCGBP, TXNIP, PEX3, EMP1, MYCL,
PPP3CB, GPX1, CD14, TPM2, HLA-DMB, SLC26A2, NBL1, LGALS2, FABP7, KMO, SELENOP, HOXB2, ADA, APOBEC3G, RGS10, FCGR2B, EDEM3, APOBEC3B, CD53, LPAR6, C1QA, LAPTM5, CREBL2, LY96, RALB,
BEX4, STOM, FOLR2, LYZ, TMEM158, BAG2, PEG3, TIMM22, IRF6, SVIL, MGST3, AQP9, CXCL13, FAM107A, TREM1, FGGY, RIN2, HLA-DRB1, GLO1, MRPL40, KRT23, COL5A1, EAPP, RTP4, NAMPT,
PDE4B, TMEM45A, GUK1, PEA15, H2AC6, EREG, ADH5, PALMD, BIRC3, DES, GPR65, RASGRP1, TPM4, CNN3, CD300A, TLR1, RGS1, BCL2A1, MMD, KLK10, MKNK1, RNF5, H1-10, HPGDS, SUMO1,
DAD1, CILP, PSMB9, KRT6B, DENND2B, DYNLT1, HILPDA, MSMB, CD83, SKP1, GPR183, IL10RA, CTSK, ADM, ATP6V1E1, CCL20, HPF1, CRIP2, SLA, MREG, DOK5, MSRB2, BIK, ATP5F1C, COX7A1,
MPHOSPH6, SPRY1, PEX11B, FAM162A, CHMP5, SIRT5, NDUFA7, ATP6V1F, CXCL9, PTRH2, APOC2, FOSL2, BMERB1, IFI30, HSD17B8, RBX1, MAT2B, FGL2, CASP1, ATP5MJ, GOLT1B, ASH2L, CSRP3, NDUFB5

Link: https://ncbi.nlm.nih.gov/gene/1066
